Compound: piretanide
Species: Homo sapiens
Database: DSigDB
Evidence: expression signature from Connectivity Map microarrays

Down in HL60 cells (1):
ATXN7L3B

Up in HL60 cells (11):
ADORA3, AREG, CD163, FKBP5, FLT3, FOXN2, IL13RA1, IL1R2, KLF9, SDC2, TSC22D3

Up in PC3 cells (5):
- ATM (ATM serine/threonine kinase)
- GINS4 (GINS complex subunit 4)
- GNL3L (G protein nucleolar 3 like)
- LINC00273 (long independently transcribed non-coding RNA 273)
- ZNF652 (zinc finger protein 652)
